# Dihydrexidine

Organism: Homo sapiens
Source: Enrichr library LINCS L1000 Chem Pert Consensus Sigs
Set type: genes differentially expressed after treatment with a drug or compound
Resource: https://maayanlab.cloud/sigcom-lincs/#/Download

Up-regulated or higher (246):
ABCA8, ACP5, ADGRL2, ADGRL4, ADIRF, AEBP1, AFG2B, AGR2, ALDH1A1, ALDH1A2, ALDH2, ALDH3B2, AMD1, ANK2, ANPEP, ANXA1, ANXA4, APBB2, APEX1, ASNSD1, ATXN7L3B, AZGP1, BDH2, BMP2, BST2,
BTBD3, BZW2, C1R, CADPS2, CCDC85B, CCN3, CCNF, CD1B, CD1E, CD40, CDC20, CDC25B, CEBPZ, CFH, CHD8, CHEK1, CHRDL1, COL14A1, COL4A3, COPS7A, CPVL, CRISPLD2, CRP, CSRP2, CTSE,
CXCL12, CXCL14, CYP1B1, CYP4B1, DACT1, DBF4, DCN, DDX3X, DDX47, DEFB1, DLX2, DNAJA3, DPAGT1, EDNRB, EDRF1, EFEMP1, EGFL6, EIF4A1, EIF5, EIF5A, ELN, ELP5, EPHA3, EXOSC4, EZR,
FABP5, FABP7, FAM3C, FANCL, FASTKD5, FBLN1, FBLN5, FHL1, FKBP11, FKBP1B, FLG, FLRT3, FRMD4A, FRZB, FSD1, FUS, FXYD2, FXYD3, FZD7, GAL, GALC, GALNT6, GANAB, GAS7, GATM,
GLS, GOLM1, GPNMB, GPX3, GRWD1, GSTP1, GTF2H4, GULP1, HERC5, HMG20B, HNRNPH3, HPGD, ID1, ID3, ID4, IDO1, IFI30, IFI44, IFI44L, IFIT1, IFIT3, IFIT5, IGF1, IGFBP5, IL1R1,
IMP3, IMPA2, ISLR, ISOC2, ITGBL1, ITPR3, IVNS1ABP, JAM3, KAZN, KDM1A, KLF4, KRT7, LAMP3, LDB2, LGALS3, LIMA1, LIMCH1, LMO4, LPCAT1, LRRC17, LSM4, MCOLN1, MDFIC, MEF2C, METTL17,
MFAP4, MGP, MLF2, MMP2, MOGS, MOXD1, MRPL16, MRPL4, MX1, MXRA5, NLRP2, NPM3, NR2F6, NR3C1, NREP, NUDT4, P3H2, PAFAH1B1, PAK1, PAK1IP1, PCSK5, PDAP1, PFAS, PGC, PLBD1,
PLLP, POP5, POSTN, PRKD3, PRMT1, PRPF19, PSMD13, PTPRZ1, PUS3, PWP1, RAB4A, RBM23, RBPJ, RCBTB2, RFC2, RHOBTB1, RNF167, RPL10, RRS1, RUFY3, SCGB1D2, SCML1, SDF2L1, SFTPA2, SFTPB,
SHLD2, SLC16A5, SLC25A6, SLC47A1, SLIT2, SLPI, SNX5, SOWAHC, SPINT2, SRPRA, SUB1, SULT1C2, SUPV3L1, TACSTD2, TAF15, TAGLN2, TCN1, TCTA, TGDS, THOC6, TIMM13, TM4SF4, TMEM131L, TMEM164, TMEM176B,
TMEM243, TMEM45A, TMPO, TMSB15A, TNFAIP2, TNFSF10, TOR3A, TRMT5, TSPAN13, TSPAN8, UCHL1, VAT1, WDR74, YBX3, ZCCHC24, ZDHHC6, ZNF22, ZNF232, ZNF302, ZNF586, ZSCAN18

Down-regulated or lower (246):
FDFT1, GRB2, NKX2-2, CEP57, MAN2B2, TNFAIP3, ZBTB38, COCH, SAT1, PPP3CA, FAM162A, DNAJB4, PIK3R1, SUN2, COL2A1, MXRA7, TF, ACTR3, ABCG2, SERINC5, LCN2, TPM2, LAPTM5, TPGS2, IFITM3,
PHACTR2, CLIC4, MAP7, PIP, S100A2, SEC23A, ME1, ATP5PD, STAU2, OXTR, ITM2A, CES3, QPRT, ATP2B4, GRB7, WDR7, SERPINA1, SESN1, DEFA5, RGS1, REEP1, JMJD6, MYT1L, CTSW, GLB1,
MAN2A1, CAST, SERPINI1, WSB2, FABP1, NFAT5, CARMIL1, SLC12A2, CYTL1, PTPRCAP, HACD1, KYNU, RAP2A, MSMO1, TSC22D1, SATB2, SCG5, SLC7A11, CNOT4, TGFBR3, UFL1, COL6A3, NOX1, PLOD2, PCK2,
MUC2, RBM34, NPTN, NVL, SELENOP, CTSB, KIF3B, LXN, MICAL2, CYFIP2, AREG, CD99, USP9Y, SQLE, DSC2, FYB1, DHCR7, TOB1, DHCR24, MED13, PRF1, ZG16, CEACAM7, TMOD1, CLTC,
SLC26A3, AMIGO2, S100P, PPP1R16B, KLK6, CCL20, ADM, PRKCA, FCGBP, PIGZ, NUDCD3, CYBB, ERMP1, CBX1, RPS4Y1, ABAT, SRC, RUBCNL, UGT2B17, SCD5, PEG3, TRPS1, PHF20, KRT20, CNIH4,
NR1D2, NPC1, WWOX, ZNF652, ACTR2, CD14, C3, FNBP1, KDM5D, MS4A12, UGDH, RAB40B, DNAJB14, HMGCS1, MOBP, PROM1, SLC27A2, MATN2, TNNT1, TSC22D3, KLHL24, IGFBP3, IFITM1, LEFTY1, CX3CR1,
ECM1, SPINK2, AHSG, ITPKB, CTSZ, RNF43, TGFBI, ZNF148, MLF1, EIF1AY, KRT81, PCCA, KCNJ2, ST3GAL1, MMP9, AKT3, WIF1, CA8, TMEM158, RABGAP1L, APOLD1, TBC1D9B, CLCA1, FXR1, CDH17,
WT1, PDE4DIP, PRRG1, DLK1, TMC6, LDB3, UPK1B, KLRB1, OPHN1, CSTA, UQCRB, MT1X, DDX3Y, GSK3B, KRT23, HMOX1, GPR88, CKS2, GBE1, CLDN8, ACTN2, DSP, TGFB1, PRKAR1A, AGAP1,
PRPSAP1, KLRK1, AMPD3, IKZF1, SERINC1, GOLPH3L, ADAMDEC1, GGH, SPAG1, TM4SF1, ATP9A, ATP5F1E, SCD, RBL2, CHST1, LSS, IGFBP1, SLC7A5, CLU, GMPS, CPNE1, FN1, NT5E, CST7, PSMD2,
FOXK2, IER5, CALML4, PUF60, LGALS1, TENT5A, INSIG1, ASXL2, YPEL5, ENPP1, BASP1, CEACAM5, DNAJC12, ATP6V1D, SYBU, SLC24A3, PDP1, MAP4K4, CEACAM1, KIF5B, PCP4
